Organism: Homo sapiens
Source: Enrichr library LINCS L1000 Chem Pert
Set type: genes differentially expressed after treatment with a drug or compound
Resource: https://clue.io/

Up-regulated or higher (89):
ACOX2, ADAMTS1, AGR2, AQP3, BASP1, CBX7, CCN2, CD59, CDKN1B, CEACAM6, CLC, CLIC5, CPS1, CRIM1, CRIP1, CSF2RB, CTSH, DKK1, DNAJC12, DUSP4, EPCAM, ERBB2, ESR1, F2RL1, FEZ2,
GABARAPL1, GRAMD1C, HBP1, HNMT, HOPX, IFI27, IFIT1, IGFBP7, IRS1, IRS2, ITPRID2, JMJD1C, JUP, KLF5, KRT19, LAMP3, LDOC1, LGALS3BP, LYPD3, MAP7, MX1, N4BP2L1, NEDD9, NEK9, NET1,
NOP53, NR2F1, PBXIP1, PERP, PGAP3, PNRC1, PPL, PRG2, PRSS23, PTCH1, PTPRN2, RAB31, RAMP1, RAPGEF2, RGL1, RGS5, RTN2, S100A14, SGK1, SIK1, SLC1A1, SMAD3, SNX11, SPINT2, SPRY1,
SPTLC2, STON1, SYNGR2, TFPI, TIAM1, TM4SF1, TMEM47, TRAPPC6A, TSPAN1, TSPAN31, TUBA1A, VWF, XIST, YPEL5

Down-regulated or lower (46):
DBF4 SOD2 CXCL8 IL13RA2 BCAT1 BNIP3 PLOD2 S100A2 GINS1 MAPKAPK3 DBI GPI MMP12 TUBB2A AP1S2 GINS2 MYBL2 CDC25A HSPA14 SLC25A46 TIGAR G0S2 PRKCB NAMPT ADM
SCD FAM162A EEF1E1 CCL20 ANP32E RPS4Y1 MAD2L1 MYBL1 MAGEA6 DDIT4 CDC6 KDM5D CEP55 EIF1AY RAD51C CEP15 DDX3Y MCM10 CCNE2 AK4 MAGEA3

Gene list: LJP006 PC3 24H-PI-103-0.12
